Organism: Homo sapiens
Source: Enrichr library RNAseq Automatic GEO Signatures Human
Set type: genes differentially expressed between conditions of a GEO RNA-seq study

Up-regulated or higher (250):
AATF, ABCC2, ABCC3, AC090094.1, ACLY, AEN, AKR1B1, AKR1B10, AKR1C2, AKR1C3, ALDH1A1, ALDH1B1, ALDH3A1, ALYREF, ANP32B, ANPEP, ANTXR1, ARL4C, ASAP1, AURKA, AXL, BCCIP, BIRC3, BMI1, BOP1,
C12orf75, C19orf48P, C1QBP, CACYBP, CCDC85B, CCDC86, CCDC88A, CCT2, CCT4, CCT5, CCT6A, CD320, CD99L2, CDC25B, CEMIP2, CENPF, CENPV, CFL2, CHCHD3, CKS1B, CKS2, COL5A1, COL6A1, COPS3, CORO1C,
COTL1, COX11, CSGALNACT1, CTPS1, CTSL, CXCL5, CYP24A1, DARS2, DCAF13, DIO2, DIS3L, DKC1, DNAJA1, DNM1, DNMT1, DUSP1, DUSP4, DUXAP9, EBNA1BP2, EEF1A2, EIF4A3, EIF5A, EML1, EMP3, EPB41L2,
EPDR1, EREG, EXOSC2, F2RL1, FBL, FBXO17, FEN1, FERMT2, FGFR1, FMNL1, FOSL1, FTL, G6PD, GABRB3, GALNT10, GEMIN5, GJC1, GNL3, GPATCH4, GTPBP4, HKDC1, HMOX1, HPCAL1, HPRT1, HSPA9,
HSPD1, IARS1, IGFBP4, IL11, INA, IPO4, IPO5, JADE1, KCNMA1, KIFC3, KRT81, LAS1L, LBR, LDHB, LPCAT1, MAP1B, MAP3K14, MAPRE1, MCM2, MCM4, MCM5, MCM7, MID1, MORC4, MRPS12,
MSH6, MTCL1, MTHFD1, MTHFD2, MYEOV, MYO1E, NAP1L1, NASP, NCAPD2, NCEH1, NLN, NME1, NOL11, NOLC1, NOP2, NOP56, NPM1, NQO1, NRG1, NRP1, NSUN2, NUP107, NUP210, NUP37, NXPE3,
ODC1, PA2G4, PAICS, PARP1, PCDH9, PCNA, PDCD5, PDE4D, PDE8A, PEG10, PFAS, PFKFB3, PHB1, PHF19, PHKA1, PLCXD1, PLK1, PLOD2, POLA1, POLD1, POLR1E, PPARG, PPAT, PPIF, PRKCA,
PRMT5, PRPS1, PSAT1, PSMA4, PSMC4, PTPRJ, PUS1, PUS7, PVR, PYCR1, QSOX2, RAB3B, RAD50, RAN, RARS1, RHPN2, RIF1, RPS27L, RRS1, RSL1D1, RUVBL1, S100A4, S1PR3, SAE1, SCARB1,
SCO1, SH3KBP1, SLC22A3, SLC39A14, SLC3A2, SLC7A5, SMAD6, SMC2, SMC3, SMC4, SMOX, SMS, SNRPB, SNRPB2, SNX5, SRSF1, SRXN1, SSRP1, STC2, STIP1, SUPT16H, SYNE1, SYNM, TACC3, TCOF1,
TFRC, TIMELESS, TIMM10, TIMM50, TMEM97, TOMM40, TOMM5, TPM2, TRIM16L, TRNP1, TSR1, TUBA1B, TXNRD1, TYMS, UBA2, UBASH3B, UBE2S, UCHL1, UHRF1, UQCRFS1, UTP14A, UTP18, UTP4, WDR62, WWC1

Down-regulated or lower (250):
RALGDS, TRAK1, DTX4, LRRC8A, EFNB1, IGSF3, CALCOCO1, PTPRU, NIPAL3, DENND2B, MDK, ABCA7, LRIG1, TTC9, SEMA3F, F11R, MAPKBP1, CD9, MIMS2, AGR2, CCDC88C, COL4A5, NIBAN1, AUTS2, PTK7,
CEACAM5, GLUL, CDKN2B, NIPAL2, RAPGEFL1, SLC9A1, XBP1, TACSTD2, SAT1, ARAP3, SERINC2, SLC22A23, ATP2B4, MTMR3, APLP2, LAMA5, SDC4, CYB5R1, NHERF1, FHDC1, AQP3, LAMB2, BCL6, LAMB3, COL7A1,
LIMK2, TINAGL1, MICALL1, DHCR24, IFNGR1, ATP9A, NOTCH3, SOX4, FOXN3, GSN, SFN, ITPR3, TMC6, PSD4, TYMP, UPK1B, CSTB, C3, PRXL2A, RAB11FIP1, ERBB2, LAMC2, KIAA0513, KLF5, MYL12B,
GABRP, PITPNM3, PTHLH, UGT1A6, RAB5B, EFEMP1, CD82, PDLIM1, DGKA, SCNN1A, PLXNA3, ITGB4, GPX3, ADGRG1, PBXIP1, ADAMTS15, CDH1, ANXA8, INAVA, STXBP2, BHLHE40, SORL1, DSP, NDRG2, PTGFRN,
LGALS3, S100A11, COL17A1, KRT15, AMOTL1, PLEKHG5, SORT1, PCDHGC3, SLC44A2, MKNK2, PIGR, ARHGEF37, FBLIM1, JUP, DAB2IP, TNFRSF21, LLGL2, NOTCH1, SDC1, SEC14L2, LDLR, MYO5B, JAG1, TJP2, CASP4,
GTF2IP1, MROH1, DDR1, RUNX1, HOMER2, STRA6, PLCH2, TNC, CTSH, SH3BGRL3, KRT6A, HSPB1, KCNK6, HIP1R, PLXNB1, HOOK2, NLRP1, RALGAPA2, FBXO32, GOLGA8A, RDH10, BTG2, NECTIN1, KRT14, DKK3,
LRP10, MFSD6, ERBB3, SMARCA4, BTG1, SEMA4B, TMBIM1, ARHGAP23, S100A2, NISCH, SGSM3, RHCG, TMEM63A, TMEM59, KDM5B, PKP3, NDRG1, IL4R, SOX9, HLA-C, SLC25A29, MAPK13, RAB3D, SACK1H, ZC3H12A,
CELSR2, VGLL4, CAPN5, PERP, NHSL3, COL12A1, CORO2A, ARHGAP32, IL1RN, MARCKS, CHP2, KRT19, RIPK4, S100P, PAPLN, PLXNB2, LIMA1, PIK3R3, KREMEN1, RGL2, HEBP2, ALDH1A3, MYO1D, ATP13A2, SMIM14,
CTSC, CLSTN1, GM2A, C1orf116, EPS8L1, ADGRF1, CTDSPL, ELF3, MICALL2, CXCL1, B4GALT5, LRP1, SH3BP2, GPC1, STAT6, SHROOM3, APP, ALS2CL, CXCL8, SH3PXD2A, VANGL2, CRABP2, ECHDC2, MYH14, CELSR1,
TMEM63B, SOX2, SGK1, CEBPD, CRYBG1, ENDOD1, LAMA3, SREBF2, GNAI2, PPP1R13L, SERPINB1, MMP14, STAT2, SH3RF2, SULF2, MR1, MAST4, NBEAL2, CLSTN3, KIAA1217, SUSD6, ITGB6, COL16A1, ITM2B, MYORG

Gene set: Bronchial Organoids Sars-Cov-2 Research GSE150819 1
Study: GSE150819
